Gene list: LJP008 HCC515 24H-ischemin-0.37
Species: Homo sapiens
Database: Enrichr library LINCS L1000 Chem Pert
Set type: genes differentially expressed after treatment with a drug or compound
Resource: https://clue.io/

Up-regulated or higher (28):
- ACTA2 (actin alpha 2, smooth muscle)
- ADIRF (adipogenesis regulatory factor)
- BTG3 (BTG anti-proliferation factor 3)
- CD24 (CD24 molecule)
- CD59 (CD59 molecule (CD59 blood group))
- CEACAM6 (CEA cell adhesion molecule 6)
- CHGB (chromogranin B)
- CXCL13 (C-X-C motif chemokine ligand 13)
- EPB41L3 (erythrocyte membrane protein band 4.1 like 3)
- FAS (Fas cell surface death receptor)
- FKBP14 (FKBP prolyl isomerase 14)
- GLIPR1 (GLI pathogenesis related 1)
- GPM6B (glycoprotein M6B)
- HEPH (hephaestin)
- IKZF1 (IKAROS family zinc finger 1)
- LGR4 (leucine rich repeat containing G protein-coupled receptor 4)
- LIMCH1 (LIM and calponin homology domains 1)
- LPAR1 (lysophosphatidic acid receptor 1)
- ME2 (malic enzyme 2)
- NPTX2 (neuronal pentraxin 2)
- NRG1 (neuregulin 1)
- QPCT (glutaminyl-peptide cyclotransferase)
- SCGB2A2 (secretoglobin family 2A member 2)
- SLC3A1 (solute carrier family 3 member 1)
- SLC47A1 (solute carrier family 47 member 1)
- SON (SON DNA and RNA binding protein)
- TAGLN (transgelin)
- VCAN (versican)

Down-regulated or lower (26):
SLC1A3, CHI3L1, EIF5A, PLTP, CRELD2, PRKAR2B, IGFBP2, SULT1C2, SERPINB2, GPNMB, LEF1, ABAT, AZGP1, HBD, CPE, BID, CFB, SNCA, SYT17, SPON2, HP, DPP4, GLUL, GATM, HBB,
GREM1
